Gene list: GR79236
Species: Homo sapiens
Database: Enrichr library Proteomics Drug Atlas 2023
Set type: proteins whose abundance changes after treatment with a compound
Resource: https://www.nature.com/articles/s41587-022-01539-0

Up-regulated or higher (147):
ANAPC16, ANLN, ARHGAP11A, ARHGAP19, ARHGEF39, ASPM, AURKA, AURKB, B2M, BIRC5, BRIP1, BUB1, BUB1B, CCDC138, CCNA1, CCNA2, CCNB1, CCNB2, CCNE2, CDC20, CDC25B, CDC6, CDC7, CDCA2, CDCA5,
CDCA8, CDKN3, CENPE, CENPF, CEP55, CHEK1, CKAP2, CKAP2L, CKS2, CLSPN, COL17A1, CTSV, DEPDC1, DEPDC1B, DIAPH3, DLGAP5, DNA2, DNAH5, DONSON, DTL, ECT2, EHF, ESPL1, EXO1, FAM111B,
FBXO5, FLCN, G2E3, GMNN, GPSM2, GTSE1, H2AZ1, HELLS, HMMR, IFI30, INCENP, JPT1, KIF11, KIF18A, KIF18B, KIF1B, KIF20A, KIF20B, KIF22, KIF2C, KIFC1, KLHL23, KMT5A, KNL1, KNSTRN,
KPNA2, LRR1, MCM10, MELK, MIS18A, MIS18BP1, MKI67, MNX1, MYBL2, NDC80, NEK2, NET1, NR4A1, NUSAP1, OBI1, ORC6, PAIP2, PBK, PCLAF, PLK1, PRC1, PRELID1, PRR11, PSRC1, PTMA,
PTPN18, PTTG1, RAD51, RAD51AP1, RAD54B, RAD54L, RBIS, RPL10L, RRM2, SACK1D, SAPCD2, SASS6, SCARA3, SGK3, SGO1, SGO2, SHCBP1, SKA3, SKP2, SLBP, SPAG5, SPC24, SPC25, SPDL1, STIL,
STK17B, SUV39H1, TACC3, TCHP, TIPE1, TK1, TOP2A, TPX2, TRAK2, TTK, TTLL4, TYMS, TYRO3, UBE2C, UBE2S, UBE2T, UHRF1, USP37, WDR76, ZNF341, ZNF428, ZNF532

Down-regulated or lower (143):
KLK7, PROS1, TP53I3, PCDHGA10, C1QTNF3, COL5A1, AAMDC, F2, RNASE4, USP53, B3GNT3, ZNF490, FUT1, HGFAC, ABHD17C, CDKN1A, TNFRSF10B, C5, NDFIP2, TMC4, GLRX, RAP1B, ICAM5, KDM5B, ANKS6,
PMS1, IGSF8, INHBA, AHNAK2, SDHAF4, PBXIP1, AZGP1, SLC67A1, ADGRG1, UGCG, ZNF444, F5, ONECUT3, APOB, SUCO, PLCD1, SESN2, MERTK, ZNF175, FAM110A, F10, FTH1, MYH15, ZG16B, GCLC,
ZNF264, PLCB4, BDNF, PCDH1, IGFBP5, PIP, PHYKPL, APOE, JRK, ABHD3, COL1A2, TEP1, COL14A1, COL2A1, CBR1, ACTBL2, SCNN1A, SBSN, PLSCR3, GSN, SLC49A4, GJB3, TACSTD2, RMDN2, ZNF282,
PCBD2, NCAM1, NIPA1, GDPGP1, DUSP5, GDF15, TIMP3, LRP10, RHBDF1, HTD2, HMGCR, FBN3, FBXL20, CNEP1R1, AGPAT4, SYTL1, PLEK, XBP1, C7, FBXL2, QTRT1, CYP4F11, SAXO6, PGPEP1, COQ8A,
LAMB2, MCTP2, CES2, LYST, CPN1, SIGIRR, SYT17, P2RX4, LCP1, DNAH2, IGFBP6, HSD17B7, RANBP17, KDELR2, PLEKHG1, STK16, CDKN1B, IFT70B, WWC2, COL1A1, FTL, TMPPE, ZNF2, MAP1B, FBXL15,
LRRC49, SLC7A11, VTN, TM7SF2, ARVCF, TMEM64, DIXDC1, YPEL5, BTBD3, IGFBP3, ANO8, NDRG1, DNAH6, MAP2, SERPINB8, CASZ1, ERN1, SERPINE1
